# Ivabradine

Organism: Homo sapiens
Source: Enrichr library Proteomics Drug Atlas 2023
Set type: proteins whose abundance changes after treatment with a compound
Resource: https://www.nature.com/articles/s41587-022-01539-0

Up-regulated or higher (145):
- SPPL2A (signal peptide peptidase like 2A)
- RGS20 (regulator of G protein signaling 20)
- ZNF654 (zinc finger protein 654)
- CLASP1 (cytoplasmic linker associated protein 1)
- BMPR1A (bone morphogenetic protein receptor type 1A)
- LRRC20 (leucine rich repeat containing 20)
- DENND11 (DENN domain containing 11)
- CPD (carboxypeptidase D)
- MIMS1 (mitochondrial inner membrane structural 1)
- UBE2A (ubiquitin conjugating enzyme E2 A)
- ITGA7 (integrin subunit alpha 7)
- ZNF700 (zinc finger protein 700)
- FOXO1 (forkhead box O1)
- SPTBN5 (spectrin beta, non-erythrocytic 5)
- BBS1 (Bardet-Biedl syndrome 1)
- ZNF888 (zinc finger protein 888)
- PIP (prolactin induced protein)
- RNF8 (ring finger protein 8)
- WASHC3 (WASH complex subunit 3)
- EGFL7 (EGF like domain multiple 7)
- AMOT (angiomotin)
- EID2 (EP300 interacting inhibitor of differentiation 2)
- LUC7L2 (LUC7 like 2, pre-mRNA splicing factor)
- CBLB (Cbl proto-oncogene B)
- RHBDF1 (rhomboid 5 homolog 1)
- DENND4A (DENN domain containing 4A)
- FAM133A (family with sequence similarity 133 member A)
- RPP25 (ribonuclease P/MRP subunit p25)
- ZNF316 (zinc finger protein 316)
- CEP44 (centrosomal protein 44)
- NOTCH3 (notch receptor 3)
- SCAI (suppressor of cancer cell invasion)
- GORAB (golgin, RAB6 interacting)
- RNF115 (ring finger protein 115)
- ROS1 (ROS proto-oncogene 1, receptor tyrosine kinase)
- PIK3C2B (phosphatidylinositol-4-phosphate 3-kinase catalytic subunit type 2 beta)
- STK11 (serine/threonine kinase 11)
- PALB2 (partner and localizer of BRCA2)
- TTC12 (tetratricopeptide repeat domain 12)
- METTL6 (methyltransferase 6, tRNA N3-cytidine)
- MOCS2 (molybdenum cofactor synthesis 2)
- MIB2 (MIB E3 ubiquitin protein ligase 2)
- UROS (uroporphyrinogen III synthase)
- SEPTIN4 (septin 4)
- MRPL32 (mitochondrial ribosomal protein L32)
- NOL3 (nucleolar protein 3)
- SLC41A3 (solute carrier family 41 member 3)
- WDR90 (WD repeat domain 90)
- TOMM7 (translocase of outer mitochondrial membrane 7)
- ZNF394 (zinc finger protein 394)
- GABARAPL2 (GABA type A receptor associated protein like 2)
- USP53 (ubiquitin specific peptidase 53)
- LMCD1 (LIM and cysteine rich domains 1)
- ENOX1 (ecto-NOX disulfide-thiol exchanger 1)
- EIF5A2 (eukaryotic translation initiation factor 5A2)
- GALNT11 (polypeptide N-acetylgalactosaminyltransferase 11)
- GSE1 (Gse1 coiled-coil protein)
- TENT5A (terminal nucleotidyltransferase 5A)
- STARD10 (StAR related lipid transfer domain containing 10)
- GNB5 (G protein subunit beta 5)
- CD63 (CD63 molecule)
- PHETA1 (PH domain containing endocytic trafficking adaptor 1)
- SEMG2 (semenogelin 2)
- CMC4 (C-X9-C motif containing 4)
- WBP4 (WW domain binding protein 4)
- RAB27B (RAB27B, member RAS oncogene family)
- MNX1 (motor neuron and pancreas homeobox 1)
- PIM1 (Pim-1 proto-oncogene, serine/threonine kinase)
- ZNF440 (zinc finger protein 440)
- NAT1 (N-acetyltransferase 1)
- AKNA (AT-hook transcription factor)
- LIN37 (lin-37 DREAM MuvB core complex component)
- SEZ6L2 (seizure related 6 homolog like 2)
- RNF168 (ring finger protein 168)
- E2F2 (E2F transcription factor 2)
- SLC11A2 (solute carrier family 11 member 2)
- TTYH2 (tweety family member 2)
- SNRPF (small nuclear ribonucleoprotein polypeptide F)
- CEBPA (CCAAT enhancer binding protein alpha)
- SNX29 (sorting nexin 29)
- LYRM1 (LYR motif containing 1)
- TEAD3 (TEA domain transcription factor 3)
- ZNF557 (zinc finger protein 557)
- CNTNAP1 (contactin associated protein 1)
- HBA1 (hemoglobin subunit alpha 1)
- CBR1 (carbonyl reductase 1)
- ALG13 (ALG13 UDP-N-acetylglucosaminyltransferase subunit)
- GCH1 (GTP cyclohydrolase 1)
- CDX2 (caudal type homeobox 2)
- ADAM22 (ADAM metallopeptidase domain 22)
- BLOC1S3 (biogenesis of lysosomal organelles complex 1 subunit 3)
- CPTP (ceramide-1-phosphate transfer protein)
- ZNF124 (zinc finger protein 124)
- TMEM120A (transmembrane protein 120A)
- FBXO28 (F-box protein 28)
- ARHGEF4 (Rho guanine nucleotide exchange factor 4)
- MYH6 (myosin heavy chain 6)
- CR2 (complement C3d receptor 2)
- MIPOL1 (mirror-image polydactyly 1)
- DNASE1L1 (deoxyribonuclease 1 like 1)
- CYB5D2 (cytochrome b5 domain containing 2)
- MPZL2 (myelin protein zero like 2)
- FBXO31 (F-box protein 31)
- DDX11 (DEAD/H-box helicase 11)
- GKAP1 (G kinase anchoring protein 1)
- ERH (ERH mRNA splicing and mitosis factor)
- MZT2B (mitotic spindle organizing protein 2B)
- RCAN1 (regulator of calcineurin 1)
- GINM1 (glycosylated integral membrane protein 1)
- DCAF12 (DDB1 and CUL4 associated factor 12)
- PPP1R14C (protein phosphatase 1 regulatory inhibitor subunit 14C)
- ZC3H14 (zinc finger CCCH-type containing 14)
- PDZD11 (PDZ domain containing 11)
- ZNF564 (zinc finger protein 564)
- ZC3H12C (zinc finger CCCH-type containing 12C)
- TJP1 (tight junction protein 1)
- CRISPLD2 (cysteine rich secretory protein LCCL domain containing 2)
- ZSCAN21 (zinc finger and SCAN domain containing 21)
- KRT222 (keratin 222)
- DNMT3B (DNA methyltransferase 3 beta)
- SH3RF2 (SH3 domain containing ring finger 2)
- FZD1 (frizzled class receptor 1)
- SMPD1 (sphingomyelin phosphodiesterase 1)
- TSPAN3 (tetraspanin 3)
- UBE2G2 (ubiquitin conjugating enzyme E2 G2)
- ROR1 (ROR family WNT receptor 1)
- ZFHX2 (zinc finger homeobox 2)
- TBC1D14 (TBC1 domain family member 14)
- HLA-F (major histocompatibility complex, class I, F)
- GM2A (ganglioside GM2 activator)
- APOBEC3G (apolipoprotein B mRNA editing enzyme catalytic subunit 3G)
- SEMA3A (semaphorin 3A)
- CHST3 (carbohydrate sulfotransferase 3)
- ZC3HAV1 (zinc finger CCCH-type containing, antiviral 1)
- HMGCR (3-hydroxy-3-methylglutaryl-CoA reductase)
- ATXN1L (ataxin 1 like)
- SELENOT (selenoprotein T)
- DPP4 (dipeptidyl peptidase 4)
- HIVEP1 (HIVEP zinc finger 1)
- KCTD12 (potassium channel tetramerization domain containing 12)
- PER2 (period circadian regulator 2)
- RBBP8 (RB binding protein 8, endonuclease)
- ZRSR2 (zinc finger CCCH-type, RNA binding motif and serine/arginine rich 2)
- SLC39A8 (solute carrier family 39 member 8)
- LRP6 (LDL receptor related protein 6)

Down-regulated or lower (146):
- ARL4A (ARF like GTPase 4A)
- TWSG1 (twisted gastrulation BMP signaling modulator 1)
- TNNI3 (troponin I3, cardiac type)
- LIME1 (Lck interacting transmembrane adaptor 1)
- HEMK1 (HemK methyltransferase 1, mitochondrial release factors N(5)-glutamine)
- SIAH1 (siah E3 ubiquitin protein ligase 1)
- SLC66A2 (solute carrier family 66 member 2)
- DIPK1B (divergent protein kinase domain 1B)
- MYNN (myoneurin)
- SAXO6 (stabilizer of axonemal microtubules 6)
- SGSH (N-sulfoglucosamine sulfohydrolase)
- CDC26 (cell division cycle 26)
- TMEM231 (transmembrane protein 231)
- ATP2C2 (ATPase secretory pathway Ca2+ transporting 2)
- CBX7 (chromobox 7)
- NHEJ1 (non-homologous end joining factor 1)
- SLC12A8 (solute carrier family 12 member 8)
- SUGCT (succinyl-CoA:glutarate-CoA transferase)
- MIEN1 (migration and invasion enhancer 1)
- GK5 (glycerol kinase 5)
- AZGP1 (alpha-2-glycoprotein 1, zinc-binding)
- FBXO34 (F-box protein 34)
- RNF135 (ring finger protein 135)
- RPAIN (RPA interacting protein)
- S100A10 (S100 calcium binding protein A10)
- FJX1 (four-jointed box kinase 1)
- TSNARE1 (t-SNARE domain containing 1)
- BTBD3 (BTB domain containing 3)
- HOXA10 (homeobox A10)
- TPM1 (tropomyosin 1)
- TMEM39B (transmembrane protein 39B)
- TNFRSF12A (TNF receptor superfamily member 12A)
- KMT2E (lysine methyltransferase 2E (inactive))
- N4BP3 (NEDD4 binding protein 3)
- FAM53C (family with sequence similarity 53 member C)
- KCNK1 (potassium two pore domain channel subfamily K member 1)
- SUSD1 (sushi domain containing 1)
- OPHN1 (oligophrenin 1)
- ALKBH5 (alkB homolog 5, RNA demethylase)
- VGF (VGF nerve growth factor inducible)
- GTF2A1 (general transcription factor IIA subunit 1)
- ETNK2 (ethanolamine kinase 2)
- HEXD (hexosaminidase D)
- ATG2B (autophagy related 2B)
- ZNF91 (zinc finger protein 91)
- DOLK (dolichol kinase)
- ARL6IP6 (ARF like GTPase 6 interacting protein 6)
- SS18L1 (SS18L1 subunit of BAF chromatin remodeling complex)
- TEN1 (TEN1 subunit of CST complex)
- KSR2 (kinase suppressor of ras 2)
- PES1 (pescadillo ribosomal biogenesis factor 1)
- TMEM237 (transmembrane protein 237)
- KIF27 (kinesin family member 27)
- NFE2L2 (NFE2 like bZIP transcription factor 2)
- CYP1A1 (cytochrome P450 family 1 subfamily A member 1)
- ZNF76 (zinc finger protein 76)
- ELK4 (ETS transcription factor ELK4)
- MAGEF1 (MAGE family member F1)
- RAB11FIP4 (RAB11 family interacting protein 4)
- DISP2 (dispatched RND transporter family member 2)
- NALCN (sodium leak channel, non-selective)
- SLC39A4 (solute carrier family 39 member 4)
- PLEKHG5 (pleckstrin homology and RhoGEF domain containing G5)
- ABCB4 (ATP binding cassette subfamily B member 4)
- COMMD5 (COMM domain containing 5)
- KIAA1586 (KIAA1586)
- OSBPL1A (oxysterol binding protein like 1A)
- ATP8B1 (ATPase phospholipid transporting 8B1)
- DCLRE1B (DNA cross-link repair 1B)
- ABCC3 (ATP binding cassette subfamily C member 3)
- DNAH6 (dynein axonemal heavy chain 6)
- PDE9A (phosphodiesterase 9A)
- CCDC82 (coiled-coil domain containing 82)
- APLF (aprataxin and PNKP like factor)
- DNAH5 (dynein axonemal heavy chain 5)
- SAMD12 (sterile alpha motif domain containing 12)
- POFUT3 (protein O-fucosyltransferase 3)
- TIMM10B (translocase of inner mitochondrial membrane 10B)
- NFYB (nuclear transcription factor Y subunit beta)
- HOMEZ (homeobox and leucine zipper encoding)
- TDRD9 (tudor domain containing 9)
- CCDC85B (coiled-coil domain containing 85B)
- ANO8 (anoctamin 8)
- ABCC10 (ATP binding cassette subfamily C member 10)
- AHI1 (Abelson helper integration site 1)
- FAAH2 (fatty acid amide hydrolase 2)
- NRP1 (neuropilin 1)
- TMOD1 (tropomodulin 1)
- RNASEH1 (ribonuclease H1)
- NFATC2 (nuclear factor of activated T cells 2)
- MSRB2 (methionine sulfoxide reductase B2)
- DEF8 (differentially expressed in FDCP 8 homolog)
- RWDD3 (RWD domain containing 3)
- TNNC2 (troponin C2, fast skeletal type)
- ING5 (inhibitor of growth family member 5)
- CENPI (centromere protein I)
- CCDC66 (coiled-coil domain containing 66)
- LRRK1 (leucine rich repeat kinase 1)
- SASH1 (SAM and SH3 domain containing 1)
- LMLN (leishmanolysin like peptidase)
- TMC6 (transmembrane channel like 6)
- ZFP36 (ZFP36 zinc finger CCCH-type)
- DEPDC5 (DEP domain containing 5, GATOR1 subcomplex subunit)
- MCRIP1 (MAPK regulated corepressor interacting protein 1)
- STARD13 (StAR related lipid transfer domain containing 13)
- ZNF655 (zinc finger protein 655)
- OSTM1 (osteoclastogenesis associated transmembrane protein 1)
- NTSR1 (neurotensin receptor 1)
- MYO9A (myosin IXA)
- SYNGAP1 (synaptic Ras GTPase activating protein 1)
- RBM15B (RNA binding motif protein 15B)
- PDE7A (phosphodiesterase 7A)
- TSPYL2 (TSPY like 2)
- FN1 (fibronectin 1)
- KMT2B (lysine methyltransferase 2B)
- ALPK1 (alpha kinase 1)
- TMEM200A (transmembrane protein 200A)
- PEX13 (peroxisomal biogenesis factor 13)
- HCFC2 (host cell factor C2)
- EEF1AKMT1 (EEF1A lysine methyltransferase 1)
- MTSS1 (MTSS I-BAR domain containing 1)
- GPATCH2L (G-patch domain containing 2 like)
- FBXW8 (F-box and WD repeat domain containing 8)
- GALNT13 (polypeptide N-acetylgalactosaminyltransferase 13)
- TTLL4 (tubulin tyrosine ligase like 4)
- FBXO10 (F-box protein 10)
- LMF1 (lipase maturation factor 1)
- NDFIP1 (Nedd4 family interacting protein 1)
- ABITRAM (actin binding transcription modulator)
- JUN (Jun proto-oncogene, AP-1 transcription factor subunit)
- MRPL34 (mitochondrial ribosomal protein L34)
- TSPYL4 (TSPY like 4)
- PEMT (phosphatidylethanolamine N-methyltransferase)
- METAP1D (methionyl aminopeptidase type 1D, mitochondrial)
- TOX2 (TOX high mobility group box family member 2)
- KLF4 (KLF transcription factor 4)
- ZNRF1 (zinc and ring finger 1)
- TMEM41B (transmembrane protein 41B)
- RNFT2 (ring finger protein, transmembrane 2)
- SMAD1 (SMAD family member 1)
- ARHGEF40 (Rho guanine nucleotide exchange factor 40)
- MIDN (midnolin)
- ZDHHC8 (zDHHC palmitoyltransferase 8)
- HSPA14 (heat shock protein family A (Hsp70) member 14)
- TNFRSF10A (TNF receptor superfamily member 10a)
- KIAA1958 (KIAA1958)
